Organism: Homo sapiens
Source: Harmonizome dataset NIBR DRUG-seq U2OS MoA Box Gene Expression Profiles
Set type: drug perturbation
Association: gene-drug perturbation associations by differential expression of gene following drug perturbation
Measurement: gene expression by RNA-seq

Increased expression (126):
CCND2, RPLP1, RPS27, MVP, KRT17, RABAC1, C19orf33, RPL7A, MPG, MXD4, EEF1D, SNRPD2, VPS28, RPS19, SSR4, BLVRB, NOP53, S100A6, PCBD1, HSPB1, RPL18A, IFI27L2, RPL13A, RPS2, POLR2I,
RPL37, NME3, RPL28, FAAP20, NNMT, RPS3, KRT18, RPS18, GUK1, NDUFB11, MYL9, FIS1, TIMP1, NDUFS8, YIF1B, DDAH2, RPL37A, MRPL13, TNNI3, RPL18, RPS5, TSPO, LY6E, MAGED2, COX6B1,
DCXR, RPL3, BLOC1S1, MYL2, CLTB, YIF1A, SDF2L1, EIF3K, RACK1, YDJC, ITM2C, SELENOM, EIF3G, ECI1, RBP1, UBXN1, DNPH1, NDUFA3, RPS7, NDUFA13, CLPTM1L, RUVBL2, METRN, CCND1, SCAND1,
HMG20B, RPS15, ACTR1B, S100A9, TNNT1, PMEPA1, EIF5AL1, MZT2B, TMEM134, VIM, PPIB, IFITM3, FTL, SRMS, POLD4, RPL19, NPDC1, ATP5MC2, SH3BGRL3, SLC33A2, ANXA2, DGCR6L, LRMDA, RPL10A, MFGE8,
COX6A1, S100A2, LGALS1, RPL11, SYNGR1, RPL15, RPS26, MZT2A, UBXN6, TMEM258, ALKBH7, AKR1A1, CRYAB, ATOX1, IFITM2, SMDT1, TSPAN17, PYCR1, C1orf198, COMTD1, TMEM160, INPPL1, PCSK7, RPL36, NT5C,
FES

Decreased expression (90):
- RRM2 (ribonucleotide reductase regulatory subunit M2)
- BIRC5 (baculoviral IAP repeat containing 5)
- TOP2A (DNA topoisomerase II alpha)
- KIF4A (kinesin family member 4A)
- CENPM (centromere protein M)
- PCLAF (PCNA clamp associated factor)
- HSPA1A (heat shock protein family A (Hsp70) member 1A)
- SRSF3 (serine and arginine rich splicing factor 3)
- DHRS2 (dehydrogenase/reductase 2)
- SRSF2 (serine and arginine rich splicing factor 2)
- STMN1 (stathmin 1)
- ARL6IP1 (ARL6 interacting reticulophagy regulator 1)
- HSP90AB1 (heat shock protein 90 alpha family class B member 1)
- PRDX1 (peroxiredoxin 1)
- CKS1B (CDC28 protein kinase regulatory subunit 1B)
- MCM3 (minichromosome maintenance complex component 3)
- RNASE7 (ribonuclease A family member 7)
- CENPF (centromere protein F)
- PGK1 (phosphoglycerate kinase 1)
- MTHFD2 (methylenetetrahydrofolate dehydrogenase (NADP+ dependent) 2, methenyltetrahydrofolate cyclohydrolase)
- PTGES3 (prostaglandin E synthase 3)
- XRCC6 (X-ray repair cross complementing 6)
- SFPQ (splicing factor proline and glutamine rich)
- HNRNPAB (heterogeneous nuclear ribonucleoprotein A/B)
- DNMT1 (DNA methyltransferase 1)
- TYMS (thymidylate synthetase)
- HNRNPD (heterogeneous nuclear ribonucleoprotein D)
- EIF4G2 (eukaryotic translation initiation factor 4 gamma 2)
- TMPO (thymopoietin)
- MELK (maternal embryonic leucine zipper kinase)
- XPO1 (exportin 1)
- HNRNPA2B1 (heterogeneous nuclear ribonucleoprotein A2/B1)
- RTCB (RNA 2',3'-cyclic phosphate and 5'-OH ligase)
- ACTG1 (actin gamma 1)
- CYCS (cytochrome c, somatic)
- KIF2C (kinesin family member 2C)
- NUP62 (nucleoporin 62)
- DDX27 (DEAD-box helicase 27)
- MTHFD1 (methylenetetrahydrofolate dehydrogenase, cyclohydrolase and formyltetrahydrofolate synthetase 1)
- ERH (ERH mRNA splicing and mitosis factor)
- RAN (RAN, member RAS oncogene family)
- PCBP1 (poly(rC) binding protein 1)
- NDN (necdin, MAGE family member)
- UBE2C (ubiquitin conjugating enzyme E2 C)
- YWHAQ (tyrosine 3-monooxygenase/tryptophan 5-monooxygenase activation protein theta)
- DNAJA1 (DnaJ heat shock protein family (Hsp40) member A1)
- KTN1 (kinectin 1)
- CENPO (centromere protein O)
- AFG3L2 (AFG3 like matrix AAA peptidase subunit 2)
- CDCA3 (cell division cycle associated 3)
- DDX3X (DEAD-box helicase 3 X-linked)
- RBM3 (RNA binding motif protein 3)
- TAF9 (TATA-box binding protein associated factor 9)
- NUDT15 (nudix hydrolase 15)
- HNRNPC (heterogeneous nuclear ribonucleoprotein C)
- KIF20A (kinesin family member 20A)
- MTHFD1L (methylenetetrahydrofolate dehydrogenase (NADP+ dependent) 1 like)
- ERBIN (erbb2 interacting protein)
- MRFAP1 (Morf4 family associated protein 1)
- KNSTRN (kinetochore localized astrin (SPAG5) binding protein)
- NOLC1 (nucleolar and coiled-body phosphoprotein 1)
- CCT6A (chaperonin containing TCP1 subunit 6A)
- BMS1 (BMS1 ribosome biogenesis factor)
- CAPN2 (calpain 2)
- UBE2T (ubiquitin conjugating enzyme E2 T)
- SIN3B (SIN3 transcription regulator family member B)
- HSP90AA1 (heat shock protein 90 alpha family class A member 1)
- NUF2 (NUF2 component of NDC80 kinetochore complex)
- RHOA (ras homolog family member A)
- CANX (calnexin)
- EIF5 (eukaryotic translation initiation factor 5)
- CSE1L (chromosome segregation 1 like)
- DTYMK (deoxythymidylate kinase)
- BOD1 (biorientation of chromosomes in cell division 1)
- ENO1 (enolase 1)
- NUP188 (nucleoporin 188)
- EIF4E (eukaryotic translation initiation factor 4E)
- SET (SET nuclear proto-oncogene)
- ADNP (activity dependent neuroprotector homeobox)
- DSN1 (DSN1 component of MIS12 kinetochore complex)
- TPX2 (TPX2 microtubule nucleation factor)
- HNRNPH1 (heterogeneous nuclear ribonucleoprotein H1)
- TUBA1B (tubulin alpha 1b)
- NPM1 (nucleophosmin 1)
- ANP32B (acidic nuclear phosphoprotein 32 family member B)
- PPM1G (protein phosphatase, Mg2+/Mn2+ dependent 1G)
- HACD3 (3-hydroxyacyl-CoA dehydratase 3)
- EIF3B (eukaryotic translation initiation factor 3 subunit B)
- AURKA (aurora kinase A)
- MKI67 (marker of proliferation Ki-67)

Set: BD-58-PT20_1uM
Dose=1uM, Cdn1163, activator of ATP2A2 (SERCA2) targeting ATP2A2 (Novartis, 16016585)
Link: https://pubchem.ncbi.nlm.nih.gov/compound/16016585
